Gene set: BRD-K70281171_U 99194 maleate_VCAP_6.0_h_10.0_um
Species: Homo sapiens
Database: Harmonizome dataset LINCS L1000 CMAP Signatures of Differentially Expressed Genes for Small Molecules
Set type: small molecule perturbation
Association: gene-small molecule associations by differential expression of gene following small molecule perturbation
Measurement: gene expression by L1000 assay

Increased expression (20):
1060P11.3 AKR1B10 DHRS3 DUSP6 GABRP H2BC8 IGHD IGHM IL7R LCN2 LGALS1 MEIS2 NDRG2 PROM1 RGS1 RGS2 SERPINF1 SFRP1 SPRY1 SRC

Decreased expression (37):
- ADI1 (acireductone dioxygenase 1)
- BEX3 (brain expressed X-linked 3)
- CLIC5 (CLIC family member 5)
- CRABP1 (cellular retinoic acid binding protein 1)
- CYFIP2 (cytoplasmic FMR1 interacting protein 2)
- DICER1 (dicer 1, ribonuclease III)
- EAPP (E2F associated phosphoprotein)
- EIF1AY (eukaryotic translation initiation factor 1A Y-linked)
- ETS2 (ETS proto-oncogene 2, transcription factor)
- G3BP2 (G3BP stress granule assembly factor 2)
- GCH1 (GTP cyclohydrolase 1)
- HACD2 (3-hydroxyacyl-CoA dehydratase 2)
- HNRNPH1 (heterogeneous nuclear ribonucleoprotein H1)
- HPRT1 (hypoxanthine phosphoribosyltransferase 1)
- KHDRBS3 (KH RNA binding domain containing, signal transduction associated 3)
- LOXL1 (lysyl oxidase like 1)
- MT1E (metallothionein 1E)
- MT1F (metallothionein 1F)
- MT1G (metallothionein 1G)
- MT1H (metallothionein 1H)
- MT1HL1 (metallothionein 1H like 1)
- MT1M (metallothionein 1M)
- MT1X (metallothionein 1X)
- MT2A (metallothionein 2A)
- NRN1 (neuritin 1)
- PDGFA (platelet derived growth factor subunit A)
- RCHY1 (ring finger and CHY zinc finger domain containing 1)
- RPS11 (ribosomal protein S11)
- SELENOP (selenoprotein P)
- SFN (stratifin)
- SYBU (syntabulin)
- TMEM176B (transmembrane protein 176B)
- TNS3 (tensin 3)
- TYRP1 (tyrosinase related protein 1)
- UBR7 (ubiquitin protein ligase E3 component n-recognin 7)
- WSB2 (WD repeat and SOCS box containing 2)
- ZMYM2 (zinc finger MYM-type containing 2)
